Organism: Mus musculus
Source: Enrichr library Microbe Perturbations from GEO
Set type: genes differentially expressed after infection
Resource: http://www.ncbi.nlm.nih.gov/geo/

Up-regulated or higher (440):
1600014C10Rik Cfap410 Csta2 4930599N23Rik 6430548M08Rik 9130230L23Rik 9430014F16Rik A130038J17Rik A130086G11Rik Coxfa4l3 Abcd2 Acadl Acer3 Acod1 Acot1 Acvrl1 Adam9 Adamtsl4 Adap2 Adarb1 Adcy4 Adgre1 Adgrg3 Adora2b Agtrap
AI607873 Aif1 Ak2 Alas1 Aldh3b1 Alox5 Ang Ankrd22 Anxa1 Anxa9 Aoah Aox3 Ap2a2 Ap5b1 Apoc1 Aprt Arf2 Arg1 Arg2 Arrdc4 Arsg Asprv1 Atp6v1b2 Treml6 Batf
Batf2 BC100530 Bcl2a1d Bcl3 Sp140l2 C1rl C4b C5ar1 Camp Casp4 Cbr2 Ccdc86 Ccl2 Ccl3 Ccl6 Ccl7 Ccrl2 Cd14 Cd177 Cd300a Cd300lf Cd33 Cd63 Cd93 Cdk20
Cdkn1a Cebpa Cebpb Cebpe Cenpm Cfb Ch25h Chid1 Chi3l1 Chil3 Chil4 Cish Clcn7 Clec10a Clec4a1 Clec4a3 Clec5a Clec4n Cndp2 Col5a1 Creb5 Crispld2 Csf2rb Ctnnbip1 Ctsd
Cttnbp2nl Cxcl1 Cxcl10 Cxcl2 Cxcl9 Cxcr1 Cyfip1 Cyp26a1 Cyp2b10 D030029J20Rik D4Ertd681e Dcp2 Dcun1d3 Ddi2 Ddit4 Ddx28 Dennd2a Dgat1 Dgat2 Dhrs9 Dhx58 Dmkn Dpep2 Dpep3 Dram1
Dusp1 Dusp16 E230020D15Rik Edn1 Eepd1 Efemp2 Egr1 Ehd1 Eif4ebp1 Elane Emilin1 Eng Eno1b Enpp4 Enpp5 Epha2 Erc2 Ergic1 F10 F13a1 F2rl3 F7 Fam20a Fam20c Fblim1
Fbxw17 Fcer1g Fcgr3 Fcgr4 Fgr Fkbp1b Fkbp5 Flot1 Fmnl2 Folr2 Fos Fpr1 Fpr2 G0s2 G6pdx Gab1 Gadd45g Gapdh Gbp10 Gbp2 Gbp7 Gca Gcnt1 Gdpd1 Gfi1b
Gfpt2 Glipr2 Glrx Glul Gvin-ps2 Iigp1c Gm5069 Gm5150 Csta3 Cstdc4 H2-T5 Lilrb4b Gpr141 Gpr35 Gpr65 Gpr84 Gpx3 Guca1a Gyg1 H2-Q6 H2-Q8 Hcar2 Hdac4 Hilpda Hip1
Hk3 Hlx Hp Hsd3b7 Hspa5 Id1 Id2 Ier3 Ifi205 Ifi47 Ifitm2 Ifitm3 Ifitm6 Igf2r Igfbp6 Igsf6 Iigp1b Ikbke Il13ra1 Il15ra Il18rap Il1a Il1r2 Il27 Il6
Inhba Irgm2 Isg15 Itgam Itgb2 Jaml Jdp2 Jun Kdm6b Kif11 Klf9 Klhdc4 Klhl2 Klhl6 Klra17 Krt14 Lacc1 Lbp Lcn2 Lcp2 Lgals3bp Lgmn Lilrb4a Aatk LOC432459
LOC434317 Lrg1 Lrp1 Lrp11 Lrrc25 Ltb4r1 Ltbr Ltf Ly6c1 Magohb Mall Map3k6 Mapk13 Marco Mbd1 Mertk Metrnl Mettl9 Slc49a3 Mgl2 Milr1 Mlkl Mmp25 Mmp9 Ifi211
Mocos Mrap Mrc1 Ms4a6c Ms4a6d Ms4a8a Msrb1 Mt2 Mustn1 Mvd Mvp Myd88 Myo7a Naga Naip1 Nampt Nfkbia Nfkbiz Ninj1 Nlrx1 Nnmt Noct Nr1h3 Nrg4 Nt5dc2
Nus1 Oasl2 Olfml2b Orm1 Osm Palm Parp12 Pdpn Per1 Pex11a Pfkp Pgam1 Pglyrp1 Phf11d Phf23 Pi16 Pik3r6 Pilra Pira11 Pira2 Pkd1l3 Pkm Plau Plaur Pld1
Plin2 Plod1 Pnp2 Ppp1r3b Pram1 Prdx5 Prok2 Prr15 Prss35 Prtn3 Psmb1 Ptafr Ptp4a1 Ptpn1 Pygl Rab15 Rab27a Rab33a Ralb Renbp Retnlg Rgcc Rgs1 Rhoc Rhog
Rhou Ric1 Ripk3 Rnase2a Rnf169 Rnf213 Rrbp1 S100a9 Saa1 Saa3 Samhd1 Sbno2 Scarb2 Scrg1 Selenon Sema4a Septin8 Serpina3b Serpina3g Serpina3n Serping1 Sgms2 Sh3pxd2b Siglec1 Sirpa
Sirpb1a Slc10a6 Slc11a1 Slc15a3 Slc31a2 Slc36a1 Slc52a3 Slc68a1 Slc6a3 Slc7a8 Slfn1 Slfn2 Slfn4 Snx10 Snx18 Socs3 Sort1 Spint1 Spp1 Sqor Srgn Stab1 Stat2 Stfa1 Stfa2
Stfa2l1 STXBP3A Syn1 Tap1 Tarm1 Tcf23 Tcirg1 Tex14 Tgm1 Tgtp1 Thbd Timp1 Tlr13 Tlr2 Tlr6 Tmem119 Tmem38b Tmem86a Tnf Tnfrsf11a Tnfrsf1a Tnfsf14 Tnnt1 Tpcn2 Trafd1
Trem3 Trim30b Trp53inp2 Ttc39c Ubtd1 Upp1 Usp18 Vdr Vmn2r26 Vps9d1 Wars1 Wnk1 Xbp1 Xdh Zbtb16

Down-regulated or lower (160):
Diras2 Mkrn1 Chst3 H2-Oa Ackr1 Rhbdf1 Trim59 Retnla Fcrl2 H2-DMb2 Rnf11 Specc1 Ybx3 Septin1 Tnk1 Sult1c2 Dnajb2 Ppp1cb Ahsp Spib Fbxo9 Klhl14 Cpm Trat1 Slc4a1
Ptprcap Onecut2 Il9r Paqr9 Bola3 Man1a A430093F15Rik Bcl7a Mup1 Ttr Ca1 Cd19 H2-Ob Shh Pigr Vpreb3 Slc43a1 Cyp4b1-ps2 Dnase1l3 Fhdc1 Cd3e Kynu 1700048O20Rik B4galnt2 Memo1
Gm11346 Rec114 Pabpc1 Cldn2 Bcl11b Skap1 Nrep Zbtb32 Gpx2 Ddx25 Dcaf12 Nid1 Tspan8 Il4i1 Tff2 Siglecg Igfbp4 A830080H07Rik 2600006K01Rik Tspan2 Fxyd3 Grap2 Fcmr Bcl11a Slc38a5
Fgd2 Ube2c D930048N14Rik Mkrn1-ps1 Dbp Cd8b1 Cdc25b Ccr7 Cd3d Chrnb1 Card11 Rapgef4 Fcer2a Trim10 Adm Bank1 Stx1a Slc25a37 Cma1 Scml4 Sh3yl1 Spink4 Gm14964 Oosp2 Dhrs11
Cxcr5 Ctsf Cd27 Ttc39a Tmem45b Fech Tmie Ampd1 Cd209a Ly6d Glrx5 Serpina1d Gm32819 Gng13 Cd6 H2ac8 Tmod1 5330403D14Rik Cd2 Hagh Oosp1 Ubac1 Cd79b Gypa Cd28
Tnfrsf13c Cfd Phgdh Ltb Slc46a3 H2ac4 Reg1 Ell3 4930426D05Rik Hebp1 Hbb-y Kctd14 Tent5c Hemgn Rab25 Bfsp2 Lynx1 Mup2 Cd3g Foxq1 Stac2 Mzb1 Stap1 Stard10 Klk1
Klhl3 Srpk3 Fchsd2 Cma2 F2rl1 Phospho1 Slc9a7 Wfdc2 Ifrd2 Tm4sf4

Gene set: Burkholderia pseudomallei_mouse_blood_GSE61106_microbe:284
Study: GSE61106
